LJP009 HEPG2 24H-saracatinib-0.37
Homo sapiens, Enrichr library LINCS L1000 Chem Pert

Set type: genes differentially expressed after treatment with a drug or compound
Resource: https://clue.io/

Up-regulated or higher (49):
- LAPTM5 (lysosomal protein transmembrane 5)
- PECAM1 (platelet and endothelial cell adhesion molecule 1)
- ALOX5AP (arachidonate 5-lipoxygenase activating protein)
- CXCR4 (C-X-C motif chemokine receptor 4)
- FOSL1 (FOS like 1, AP-1 transcription factor subunit)
- VAT1 (vesicle amine transport 1)
- EPHX1 (epoxide hydrolase 1)
- RGS1 (regulator of G protein signaling 1)
- KRT17 (keratin 17)
- HLA-DPA1 (major histocompatibility complex, class II, DP alpha 1)
- SCNN1A (sodium channel epithelial 1 subunit alpha)
- FOXF1 (forkhead box F1)
- AKR1B10 (aldo-keto reductase family 1 member B10)
- PERP (p53 apoptosis effector related to PMP22)
- ENG (endoglin)
- ANXA3 (annexin A3)
- SPAG4 (sperm associated antigen 4)
- C7 (complement C7)
- HOPX (HOP homeobox)
- CORO1A (coronin 1A)
- GPX3 (glutathione peroxidase 3)
- SERPINE1 (serpin family E member 1)
- SFN (stratifin)
- LAMP5 (lysosome associated membrane protein 5)
- CDA (cytidine deaminase)
- CSTA (cystatin A)
- TOMM34 (translocase of outer mitochondrial membrane 34)
- QPRT (quinolinate phosphoribosyltransferase)
- STK17A (serine/threonine kinase 17a)
- FAM13A (family with sequence similarity 13 member A)
- IGFBP4 (insulin like growth factor binding protein 4)
- LYZ (lysozyme)
- TM4SF1 (transmembrane 4 L six family member 1)
- COLEC11 (collectin subfamily member 11)
- KIT (KIT proto-oncogene, receptor tyrosine kinase)
- SHB (SH2 domain containing adaptor protein B)
- ID3 (inhibitor of DNA binding 3)
- SELENOP (selenoprotein P)
- TPR (translocated promoter region, nuclear basket protein)
- NQO1 (NAD(P)H quinone dehydrogenase 1)
- TNIP1 (TNFAIP3 interacting protein 1)
- AOC1 (amine oxidase copper containing 1)
- EGFR (epidermal growth factor receptor)
- RGCC (regulator of cell cycle)
- SOX9 (SRY-box transcription factor 9)
- PLBD1 (phospholipase B domain containing 1)
- NHERF1 (NHERF family PDZ scaffold protein 1)
- PLAC8 (placenta associated 8)
- RHOBTB3 (Rho related BTB domain containing 3)

Down-regulated or lower (56):
- ACTA1 (actin alpha 1, skeletal muscle)
- AGTR1 (angiotensin II receptor type 1)
- ASNS (asparagine synthetase (glutamine-hydrolyzing))
- ASS1 (argininosuccinate synthase 1)
- BCL6 (BCL6 transcription repressor)
- BEX1 (brain expressed X-linked 1)
- BEX3 (brain expressed X-linked 3)
- C6orf62 (chromosome 6 open reading frame 62)
- CEBPA (CCAAT enhancer binding protein alpha)
- CHAC1 (ChaC glutathione specific gamma-glutamylcyclotransferase 1)
- CLU (clusterin)
- COL11A1 (collagen type XI alpha 1 chain)
- CPB1 (carboxypeptidase B1)
- CTBP2 (C-terminal binding protein 2)
- CXCL14 (C-X-C motif chemokine ligand 14)
- CXCL5 (C-X-C motif chemokine ligand 5)
- DCLK1 (doublecortin like kinase 1)
- DHCR7 (7-dehydrocholesterol reductase)
- DKK1 (dickkopf Wnt signaling pathway inhibitor 1)
- EXOSC4 (exosome component 4)
- FADS1 (fatty acid desaturase 1)
- FDFT1 (farnesyl-diphosphate farnesyltransferase 1)
- FGFR2 (fibroblast growth factor receptor 2)
- FGFR4 (fibroblast growth factor receptor 4)
- FTO (FTO alpha-ketoglutarate dependent dioxygenase)
- GPM6B (glycoprotein M6B)
- HERPUD1 (homocysteine inducible ER protein with ubiquitin like domain 1)
- HMGCS1 (3-hydroxy-3-methylglutaryl-CoA synthase 1)
- IGFBP2 (insulin like growth factor binding protein 2)
- IRS2 (insulin receptor substrate 2)
- KCNJ2 (potassium inwardly rectifying channel subfamily J member 2)
- KCNMA1 (potassium calcium-activated channel subfamily M alpha 1)
- MFAP3L (microfibril associated protein 3 like)
- MSMO1 (methylsterol monooxygenase 1)
- NPY1R (neuropeptide Y receptor Y1)
- NTS (neurotensin)
- OXTR (oxytocin receptor)
- PCSK1 (proprotein convertase subtilisin/kexin type 1)
- PDGFD (platelet derived growth factor D)
- POSTN (periostin)
- PPBP (pro-platelet basic protein)
- PROS1 (protein S)
- RARRES1 (retinoic acid receptor responder 1)
- RHOBTB1 (Rho related BTB domain containing 1)
- SGCE (sarcoglycan epsilon)
- SQLE (squalene epoxidase)
- TBL1XR1 (TBL1X/Y related 1)
- TCF7L2 (transcription factor 7 like 2)
- TCIM (transcriptional and immune response regulator)
- TMEM47 (transmembrane protein 47)
- TNC (tenascin C)
- TPM2 (tropomyosin 2)
- TSPYL5 (TSPY like 5)
- TTN (titin)
- XIST (X inactive specific transcript)
- ZMYM2 (zinc finger MYM-type containing 2)
